Organism: Homo sapiens
Source: Enrichr library HDSigDB Human 2021
Set type: gene signatures collected for Huntington's disease research
Resource: https://www.hdinhd.org/

Genes (108):
IRF9, RAB5A, SIDT2, PRKX, IFIT3, ZDHHC7, CDC14B, KMT5A, UBAP2L, GTPBP2, TPP2, PTPRS, UBE3B, ANO10, GCHFR, LGALS3, TPCN1, CD68, ZMIZ2, LGALS3BP, DPP8, NOMO1, SLC31A1, CNKSR3, SLC11A1,
CD63, MEIS1, ULK2, PSMA3, GUCD1, COA5, ICAM1, INPP5A, POLR2J2, POLR2J3, DENND2B, STX7, LTO1, CCL21, PGM5, ADSS1, TEF, NUTF2, SRL, CD300LG, KCNIP2, NME5, CCND2, BBLN, USP41P,
RCAN2, TYROBP, WNK1, NMRAL1, USP18, MS4A6E, ATE1, ACVR2B, SLC40A1, FXN, CDC14C, USP39, TMEM100, ARRDC4, CACNA2D1, RNF40, COG6, NOMO2, AHNAK, SNX4, AKAP7, GZMM, DPY30, SLC41A3, ABHD5,
ITGB3BP, NACC2, TBC1D10C, NOMO3, CLEC4D, HMOX1, G3BP2, FAM76A, CRYBA4, PRKY, CCSER2, CRLS1, DPP3, FAM234A, MS4A6A, MAPK14, PGAP2, PACRG, VPS54, CTNNAL1, POLR2J, PFKL, CLEC6A, IDH3A, CYCS,
TNFAIP2, HCN2, APOD, MAPRE2, KCNE1, GHR, GCLM, RCSD1

Gene list: Genes Changed In The Heart Of Dox Treated FRDAkd Mice At 3 Wk GSE98790
Study: GSE98790
